GSE193993_0_v_7_sstr2_human
Homo sapiens, Harmonizome dataset RummaGEO Gene Perturbation Signatures

snu638 con strain homo sapiens control gastric cancer cell line vs mkn45 strain homo sapiens sstr2 overexpression gastric cancer cell line (RummaGEO, )

Study: GSE193993
Link: https://rummageo.com/term-search?q=GSE193993
Set type: gene perturbation
Association: gene-gene perturbation associations by differential expression of genes across RNA-seq samples from NCBI GEO
Measurement: gene expression by RNA-seq

Increased expression (1165):
PAPSS2 TMEM183A RHOU SREK1 SUCNR1 PRDX1 PPFIBP1 AADAT IDE PIGT PDXDC1 AKAP17A DOCK9 ZDHHC3 NIPAL4 UNC13A BTBD1 ARMC10 SDC4 NIPSNAP2 PPCS ADAM10 GFUS ATP10A SH3KBP1
MYCBP ITGB6 ANXA5 TOM1L2 FANCD2 CANX CCDC97 IFRD2 CNPY2 PCDHAC2 PRPF38B ARHGEF4 RNF10 NBEAL2 SRSF9 SENP1 BORA ADPGK KRT5 FOXA3 EFNB2 MAPRE2 TMED9 EIF2S2 PPY
PDCD5 TFDP1 ITPRID2 AHR BOLA3 APLP2 RBM15B B4GALT4 INAVA ERLN PRUNE1 UQCRFS1 EMP2 TUFT1 ATP2A2 OLFM1 VRK1 ZMYM2 ARL14 FAM32A AGMAT PSMA3 GART FOXM1 ABCF1
AURKB CABLES2 FKBP4 ATXN7L3B COQ9 SMARCD1 ACSS1 LARP4 ZFX MMP14 DNAJC2 TMEM41A ARHGAP4 KDM3B MRPS11 SMCO4 ARL6IP1 PLOD2 CEMIP TSPAN3 UBR4 TXLNG FGFR4 SEC61G MGST1
TECR LMNB1 B3GALT5 HADH UGT1A1 HMBS DPH2 COPS6 ERI3 TXNDC12 ZMIZ1 ALDH18A1 PLK1 NTSR1 GXYLT1 PER2 SERINC5 NR0B2 PRSS23 KIRREL1 SEC16A NAV1 SPTSSB HDDC3 EPDR1
OIP5 STEAP3 PLCE1 VSIG1 HCN2 KIF18A EHMT1 DDX47 LSM8 AIFM1 RAD51 DTX2 SRSF8 ACP6 ING3 NUDCD3 SNAP23 TRIM16 MBNL2 ONECUT3 RESF1 ANK3 PPP1R3C CD2AP U2SURP
SHCBP1 EFHD2 RPP30 NECTIN1 UXT SYPL1 ERG28 ISOC1 SETD3 GALNT3 CYCS LUM LPCAT3 LRP12 CPSF2 CDC20 TXNDC9 MUSK PGM2L1 GPRC5A GNPDA1 PRPS2 ITPK1 FBXW5 MBNL3
GSPT1 PGAM4 GLYAT FUT4 FAM107B GORASP1 IPO11 CASP6 LIMA1 COX11 TAF7 ATP1B3 EMC3 ESYT2 HMGB3 SQOR EN2 FOXJ2 THAP12 SPTAN1 FXYD2 RPS27L EBF3 TICRR SART1
PRDX2 NLRP2 MYO7A AKAP13 CAMK2D PLCXD1 C11orf98 SACK1B DTL ERCC5 YARS2 SLC6A6 C5orf22 ARL2BP CEACAM6 MCM3 TRIAP1 KLF8 GPT2 TNS3 STARD10 VAMP8 RFC3 CDCA4 CIB1
SPDL1 AP2S1 UBR7 CLCC1 IL2RG CCT6A OS9 SERPINH1 HSP90B1 TMED2 CWC27 KCND2 SERPINB6 RNASE7 NUP107 FOXA2 CALM1 ZDHHC20 HYOU1 PPIH COPS2 MPZL3 NCAPD2 EMB RANBP2
ZNF622 SNX4 CDKN3 MSX2 LIN7C SYAP1 LLPH HOMER2 NCAPG CHD3 NDUFA1 PFKFB2 SPCS2 TFAM ARL6IP5 UBL5 ETV1 SRPRA SHMT1 BDP1 MLXIP TCOF1 CCNB1 B4GALNT3 PRR15L
COPB2 CHMP4B CETN2 ERBB3 COBLL1 GALNT1 EIF3C KIF2A CAPN5 DPY19L1 MRPS17 CES3 P4HA1 QTRT1 CMAS MLEC ACSM3 SERP1 CAPN8 FDPS ENTPD7 ACOT13 ZFP36L2 AGR3 DAD1
ARHGAP26 HKDC1 FAM3C PSMA2 SUMO2 FRY COX6B1 DNAJC15 ENSA ATP11A ACTR3 NHS CTNND1 SUMF1 XPOT RCAN1 YKT6 TM4SF4 PLEKHH1 IDH3A APEH FASTKD4 PTPN1 MSL3 ABT1
MRPL52 RHNO1 DSC3 ZMYND8 SLC25A13 DYRK2 JAG1 MRPL35 ALDH2 DHCR7 MYH10 SERBP1 MSLN SCNN1A ABHD14B NRIP1 KIF20A PIK3C2B C2CD4A B4GALT1 TGOLN2 NDUFS6 SLC12A2 FRK DDX24
EPS8 PRXL2A MCF2L TARS2 SSR4 UMPS ARL4A TCEAL8 ATP13A3 MTUS1 PKN2 HACD3 RALB VWA1 PSMC4 FANCI REPS2 AKR1C3 ZMYND19 ANXA7 AURKA SPPL2A KLF4 ATP5MF GCN1
DEUP1 NDUFS5 DNAJB11 BAG5 YWHAB MCCC2 MED14 XXYLT1 ATF7IP PAPOLA WASF2 MANSC1 UBA2 STK40 OAS1 PLA2R1 ZDHHC9 MYL12B COX7A2 IQGAP1 ANLN CAPZB SULF2 SRFBP1 MAOA
SH3BGRL2 GNG12 M6PR NAXE SPG21 HNRNPR PTPRJ BRD3 MAL2 LMLN HOXC4 KIAA1217 NUP93 FBXO9 MARK3 EBNA1BP2 RUVBL1 HPGD CCDC6 RPS26 INO80C ATP5F1E TDG COLGALT1 TES
GALNT15 BCAP31 ARID3B NDUFB9 FAM50A SNTB1 KBTBD11 MTRR DAZAP2 PIK3R1 DPCD HNRNPC HSDL2 PSME4 ETNK1 FADS2 PPARG TFRC NT5C2 PHF21B NAA10 PRR13 POTEF KDM1A CCT5
PLBD1 CAV1 PLAC8 CCDC88A GSTO1 STK38L RHPN2 PDLIM1 SLC4A4 EEF1AKMT4 HS6ST2 FGFR2 MTCL1 CARD11 SF3A3 VMA21 SBDS SNRPE ADIPOR2 RBM47 NPNT PARP4 NUBPL TAF9 EXOSC7
CHD4 EPHB4 EIF4EBP2 HOOK2 RAD51AP1 RGL3 KNTC1 IGF2BP3 MRPL11 CDKL5 MKI67 FUCA2 FZR1 CEP295 PTGS2 TMED3 SEMA4G TXNDC5 CAND1 CALM3 IDH1 PSMA6 CHCHD2 SLC27A2 TC2N
ADH1C LIMD1 SACK1D EMP1 PAXX CLIC1 YY1 MRPS16 PNN TGFBR2 MCL1 GUSB CDK6 ADGRE5 DPAGT1 SSB MDM2 BMAL2 ZFYVE21 KHNYN SNRNP200 ROBO1 COL17A1 MRE11 COIL
VBP1 FOS PRELID1 ABHD17C DDX18 HNRNPM NDUFA9 NUP214 ELOA SH3D19 KCNJ12 GOLPH3L LIPH VTA1 MED12 IQGAP3 JAK1 TMPRSS4 SLPI CBX3 DNPEP PCDHB16 CHORDC1 TSPAN13 PLEKHA6
NEDD9 CD9 IPO5 ARAP1 NUDT4 RPN2 ARF6 ATP9A SEMA3C HDAC4 ANXA4 PCDH1 PPIL1 RBBP7 SLC39A7 PGRMC1 OSBPL3 HOXC10 RCC2 WDR73 DBNL TXNDC17 SYNGR1 CCDC190 CD99
PJA2 ARIH1 MARCKSL1 PARK7 CMBL PSMD7 FGD4 ATP6V0D1 EPB41L2 PARN LAMP1 TESC TMSB4X PPIB TBC1D15 ANKRD22 PHGR1 MRPS35 TMEM167A SPATS2L INF2 GPC4 SPTBN1 ZNF706 EDEM3
SALL2 MACROH2A1 CWC15 EFNB1 RACGAP1 ZNF711 GYS1 GLUL TMED4 SYCP2 TPD52 TSPAN12 AOPEP FEN1 SPINK5 MLKL UBAP2L EDC3 ETFB ENTPD5 PPP1R8 ZNF770 GGCT TXNIP CGN
DDOST ITGA6 NUMB MYO10 DERA MSN PPP2R5C CLDN1 KDELR2 TYW1 GATA6 TET3 TET2 ACSL3 HDAC1 PRRC2C ATP6AP1 MAGOHB RAB1A ARID5B ATAD2 WBP11 PTMA EXOC3 PRR15
TANC1 POLR1B RTF2 LAPTM4B EHBP1 DNTTIP1 NADSYN1 ZFP57 ESPL1 PTPRS IPO8 OBSL1 CTPS2 NQO1 TOX4 ALAS1 VKORC1L1 LRIF1 TRMT1L PLEKHA1 H2AZ2 PROSER1 BLOC1S1 GPD2 MRS2
SPCS1 FMN1 CDIP1 HNRNPUL1 DHRS4L2 CYSTM1 TAF15 AMOTL1 FURIN PLS3 SMARCC1 NCOA4 LRATD2 GDE1 RNASEH2C LFNG MRPL3 TPP2 MKNK2 IRS2 UBP1 DBI CYB5A DVL3 RBM8A
PCSK9 CDKN2AIP UTP14A PA2G4 INPP5A CHLSN SPATA13 AFAP1L2 ZMIZ2 DARS2 KRT80 TRAK1 VDAC1 RTRAF RCAN2 KMT2B HTATSF1 RCOR1 EMSY ARRDC4 UNC45A SEPHS2 SNRPD2 PEBP1 TAX1BP1
COQ5 CCDC34 MTA1 SMAD6 FXYD3 PDIA3 ALKBH5 SRSF1 VAMP7 ECH1 USP9X POLK DYNC1H1 GCNT1 TJP3 NOMO1 RAP1B PERP FOXJ1 ARLN SEM1 TIMM21 SNX18 DDX49 KLF5
INTS8 RPN1 CTSE SKIC8 CDC42BPB AUP1 CMPK1 COL4A1 CDC25A PIP5K1B NEBL GMPS ACAA2 TNIK ASL EIF1AX CNNM1 LEPROT CLDN18 ATP1A3 SOCS6 MCU TASOR CABLES1 TSPAN15
DOT1L TACR1 S100A11 DKC1 PRMT2IP CENPE ZNF275 WDR5 MPZL2 ANKRD9 S100A10 IL18 RIN3 TPX2 TSPYL5 RPL36AL UBXN4 CFAP73 NSUN2 PSMB2 PBX1 XPNPEP1 EXT1 CARS2 TM7SF3
MCM6 MORF4L2 IFT57 EIF2S3 UBL4A PKDCC SHTN1 DDI2 SMARCA5 MMGT1 PPP1R3B NSDHL NCOR2 POMP CCNA2 MAP9 ACER3 EIF5 VDR EVL RNF43 POU3F1 CD46 MUC1 SQLE
HSPH1 GMDS PPP4R3A BHLHE40 PRDX3 KIF14 COXFA4 PTPRA TAGLN2 SLC9A2 EPHA2 USP54 ABO MACROH2A2 EXOSC8 ATP5MC3 PRKCA STAT6 HIF1A DKK1 SLF1 PEX5 MAP3K11 RXRA CDK1
EIF3J SMIM15 SLC35A4 SLC67A2 ABHD2 ARCN1 PDIA4 DLX6 CYB5B MYBL2 TRA2B TMEM248 RAD54B CIAO2A PDCD6 SEC13 ABHD13 COX5A SFXN2 EEF2K IMPA2 TOB1 PPIF TMED10 RAI14
IMPDH1 NDRG2 MTX1 PIR NPAS2 PDXK HLA-A XPR1 ALDH3B2 PPIG SLTM NUCKS1 HRNR LRP6 DSPP ST6GALNAC1 INTS13 BRK1 GINS1 TMBIM1 MRPS5 BLM KLHDC2 SERF2 CKMT1B
SEC11A SMOX GJB3 SPRY1 ATP5PF SUCLG2 MEGF6 CDCA7 ZNF614 KNOP1 FEM1B MORC4 IRX3 FDFT1 MST1R HMCES MUC5AC B3GNT3 EEPD1 HIGD1A VEPH1 MCM10 MRPL13 MCM7 MRPL51
CST3 CCT2 SMG7 DNAJA2 TMEM14B COA1 CAV2 POLDIP2 CSRP1 SMAP1 UGP2 DTX4 HORMAD1 MESD TRAM2 ETV4 SRD5A1 MORF4L1 BRI3BP RAB8A MRPL32 TMEM164 SIN3A PLS1 SLC2A1
DNAJC11 PTP4A2 STT3A ATP6AP2 SLC45A3 CYP2C18 PHF20L1 BAG1 DDX56 NIPBL ANK1 SNAPIN DCBLD2 RAB3IP FOXQ1 ENO1 CDC50A AAAS ERI2 SEZ6L2 FNDC3B TM4SF1 PPIA PRKAR2A ODF2
PCLO DACT2 USP7 STK24 TMEM184A HMGB1 CEACAM1 POLD3 TNFRSF1B KIF2C TOMM6 GNG5 DSTN CD55 HMG20A DHCR24 SLC12A7 SLC37A4 ETFA SPINT1 POP5 SLC40A1 ELF4 CD24 PHF6
BNIP3 TM9SF2 AK2 PCTP ANP32A BZW2 VASP SRP14 PELI2 TNFRSF21 MYRF CLINT1 F3 LAMA4 VOPP1 MTMR1 XTBD1 OFD1 PDHB FA2H MBOAT1 TYSND1 TARS1 PSME3IP1 TCEAL4
NUDT19 SERPINB1 CHFR LRP11 KDM5A SUCLG1 PNPLA8 ANAPC5 BRCC3 TTC1 AKT1 KRT18 TTC19 CLDN2 CTSC ESRP1 NUP155 GPAA1 SEPTIN7 BAZ2A IL13RA1 NUDT15 HOXA10 ADD3 SERPINA2
GPX2 YBX1 KDM6A NEK4 PHB2 LINGO1 HSH2D FAM241A ZWINT PSMA4 TINAGL1 ATP5MG FAM161B ZNF567 COX6C MRPS15 SUB1 COX7B JTB RARS1 SFPQ ARID3A ENTR1 ITGB5 MLPH
ST6GAL1 EMD SKIC3 CCDC82 NCOR1 TMEM63A ATP1B1 TMBIM6 DNMT1 CLNS1A LANCL2 PEX13 DDX46 CCNH EPAS1 ACAD9 DLGAP5 RAB21 RAB6D FIGNL1 SLC2A2 USH1C BRD7 EIF3E BNC2
DROSHA NRDC ITM2B PGM1 ERO1A PKM KBTBD7 ENC1 RBPJ LPIN2 TRIM2 HDGFL3 CEMIP2 DDX3X PBRM1 PLEKHG4 SOX9 PRC1 SMUG1 MACC1 ZRSR2 KARS1 COPG1 CYP2S1 C1GALT1
ETS2 MICOS10 HNRNPH3 USP8 NEK2 UCP2 NEDD8 SMC1A PLXNA2 MRPL20 WNK1 NDE1 BTG2 FCHO2 ATG2B NFE2L2 ERGIC2 MYL6 SORL1 WNT5A AKR1C1 WDR1 MRPS18A VPS37B TMEM45B
PPIP5K2 PKP2 PLEKHA5 SLC25A15 TMF1 LGR5 CYP1B1 FAT1 TMEM141 CALR PGK1 SSU72 FRAT2 ATP5IF1 IRAK1

Decreased expression (835):
AAK1 ABCA3 ABCC2 ABI2 ACAD10 ACD ACO2 ACSL5 ADAM15 ADAMTSL1 ADCY7 ADCY9 ADD1 ADGRB2 ADIRF ADSL AGAP1 AGO1 AHNAK AKAP12 ALG9 ANKRD10 ANKRD11 ANKRD13B ANXA1
ANXA10 ANXA3 AP2A2 AP2B1 APBB2 APLP1 APOL6 APTX ARFGAP3 ARFIP2 ARHGAP29 ARHGAP42 ARHGAP44 ARHGDIG ARL4C ARRDC3 ART5 ARVCF ASB1 ASDURF ASIC1 ASNS ASPHD2 ASS1 ATF4
ATG13 ATG5 ATOH8 ATP6V0A1 ATRN ATXN2 ATXN2L AUH AXIN1 B3GAT3 B3GNT9 B4GALT5 BACE2 BBC3 BBLN BBS2 BCAR3 BCKDHA BCL11A BCORL1 BCR BIRC2 BIRC3 BLTP1 BLTP2
BMP2K BMPR2 BNIP3L BOD1L1 BOK BRAF BRIP1 BRSK2 BSDC1 BST2 BTG3 C11orf58 C11orf68 C1D C3 C3orf18 C6orf120 CACNB1 CACNG8 CADM4 CALB1 CALCOCO1 CALU CAMLG CAPN1
CAPN10 CAPN2 CAPRIN2 CARS1 CASP4 CASTOR2 CBL CBR1 CBX1 CBX5 CBX6 CBX7 CCDC25 CCDC69 CCND2 CCNG2 CCNI CD151 CD59 CD74 CD81 CDC14A CDC25B CDC42EP3 CDCP1
CDK17 CDK19 CDKN2B CDPF1 CDR2L CELSR1 CEP170 CFL2 CGREF1 CHCHD3 CHMP7 CITED2 CLCN7 CLSTN3 CNDP2 CNOT12 CNOT7 COMMD3 CORIN CORO2A COXFA4L3 CPEB2 CPOX CREB3L2 CRKL
CRLF1 CSDE1 CSF2 CSNK1E CSNK2A2 CTIF CTR9 CTSD CTTN CXCL1 CXCL2 CXCL3 CXCL5 CYB5R2 DBN1 DDIT3 DDX10 DDX17 DDX3Y DDX60L DEAF1 DEF8 DGCR8 DHRS2 DHRS3
DHRS9 DIP2C DMAC1 DMTF1 DNAJA3 DOCK1 DOP1B DPYSL2 DRAP1 DST DUSP4 DYNC2H1 E2F6 ECI1 ECPAS EEF1A1 EGFL7 EGFR EGR1 EGR3 EIF1 EIF1AY EIF3D EIF3F EIF3L
EIF4G2 EIPR1 ELOVL7 ENAH ENO2 ENTREP3 EPHB2 EPRS1 EPS8L2 ERCC1 ERO1B ERRFI1 ERVMER34-1 ESPN ESRRA EZR F2R F2RL1 FABP5 FAM131B FAM168B FAM171A2 FAM171B FAR1 FAR2
FAXC FBXL20 FBXO2 FBXO36 FBXO44 FCHO1 FCHSD1 FCHSD2 FEZ2 FGFRL1 FHIP1A FIG4 FJX1 FKBP1B FLNA FMNL1 FMNL3 FOCAD FOSL1 FOXA1 FOXK1 FOXK2 FOXL1 FOXO3 FOXRED2
FRMD8 FSD1 FSTL3 FXR1 FYN GAB2 GALNT18 GATA3 GATAD2B GATD1 GBA2 GDA GDAP1 GFPT1 GGA3 GGH GLOD4 GNAI3 GNAZ GNB5 GNPAT GNPTG GOLM1 GOLT1A GPAT4
GPATCH8 GPR137B GPR153 GPR155 GPR161 GPRIN2 GRB10 GRHPR GRN GSE1 GSN GTF2H1 GTF2IRD1 GTPBP4 GULP1 H1-0 H3-3B H6PD HABP4 HACE1 HADHA HAUS6 HBS1L HCFC1R1 HDAC2
HDAC5 HEATR1 HEATR6 HECTD4 HERC4 HIP1 HIRA HLA-B HLA-C HLA-E HMCN1 HMGA1 HMOX1 HOXB6 HOXB9 HR HSPA4L HSPB1 IARS1 ICAM1 ICOSLG ID2 IFITM1 IFITM3 IFNGR1
IGF2R IGSF3 IL17RD IL1RN IL32 ILK INHBA INKA2 INSR IRS1 IRX2 ITGB1BP1 ITPRIPL2 JAG2 JARID2 JCAD JOSD1 KAT2A KATNAL1 KCNAB2 KCNH8 KCTD17 KCTD2 KDSR KIAA0930
KITLG KLF10 KLF6 KLHL17 KLHL5 KREMEN1 KRR1 KRT15 KRT20 KRT7 KSR2 KYNU LAMP3 LAP3 LARP4B LCN2 LDAF1 LEF1 LGALS1 LHFPL2 LIF LIPG LMBR1 LMNB2 LMO7
LRPPRC LSM12 LTA4H LUC7L LURAP1L LY6D LZTR1 LZTS3 MAFG MALL MAP1LC3A MAP1LC3B MAP3K20 MAP3K4 MAP4 MAPK11 MAPK8IP2 MAPRE3 MARCKS MARK4 MAST2 MBD1 MBD4 MBOAT7 MCFD2
MDK MDN1 MED15 MED24 MEGF8 MELTF METAP1 METRN MICAL1 MICAL2 MICALL1 MKRN1 MLLT6 MOSMO MOV10 MPRIP MRAS MRFAP1 MRFAP1L1 MRPL10 MRPL49 MT2A MTHFD2 MTPN MTRF1L
MX1 MXD4 MXI1 MYC MYEOV MYO19 MYO5A MYO5B N4BP3 NAB2 NABP1 NAMPT NANOS3 NAP1L4 NAT9 NAV2 NBPF20 NCOA1 NCR3LG1 NCS1 NDUFAB1 NDUFS1 NEK9 NEURL1B NFE2L1
NFIB NFIX NFKB2 NFKBIA NGEF NIBAN1 NIPSNAP1 NKX6-3 NLGN2 NLK NOA1 NOP56 NOTCH2 NOTCH3 NPEPPS NPRL3 NR1D2 NR2F1 NRBP1 NRBP2 NRGN NSD2 NSMAF NT5C3B NT5DC3
NTPCR NUDT18 NUMBL NUP50 NUP98 OPTN OR51B5 OSBPL1A OSMR PACC1 PALLD PANK2 PAQR3 PAQR4 PAQR5 PAQR8 PATL1 PBXIP1 PCM1 PCNX2 PDPK1 PFKFB3 PFKM PGAP6 PGGHG
PHF21A PHGDH PHLDA1 PHLPP2 PHRF1 PI4KA PICALM PIEZO1 PIK3C2A PIP4K2B PIP5K1A PISD PITPNB PITPNC1 PKP3 PLAAT3 PLAU PLCB3 PLD2 PLD6 PLEKHA2 PLEKHG5 PLSCR3 PLXNB2 PMAIP1
PNPLA2 PNPLA6 PODXL POLR2D POLR3D POLR3G POMK PPBP PPL PPM1F PPP1CB PPP1R15A PPP1R18 PPP2R3A PPP2R5B PPP6R2 PRCP PREPL PRKD3 PRKDC PROCR PROM1 PRR36 PRSS22 PRTFDC1
PSAT1 PSD4 PSIP1 PSMB8 PSMD13 PSMD6 PTDSS2 PTK7 PTPN11 PTPRK PUM3 PYGL QSER1 RAB10 RAB29 RAB6B RABEP1 RABGAP1 RAC2 RALGDS RANBP6 RAP1GAP2 RAP1GDS1 RBCK1 RBFOX2
RBM7 RC3H2 RCL1 RETREG2 RETREG3 RFFL RGS10 RGS12 RGS14 RHOQ RNASEH1 RNF123 RNF144A RNF145 RNF169 RNF185 RNF187 RNF213 RPL12 RPL22L1 RPL23A RPL3 RPL35 RPL38 RPS12
RPS13 RPS16 RPS18 RPS2 RPS20 RPS6KA2 RPS6KA5 RPS9 RRAS2 RRM2B RRP7A RSAD1 RSPH3 RTN3 RTN4 RUSC2 S100A2 SAAL1 SART3 SBF1 SBF2 SCARA3 SCARB2 SCFD1 SCG2
SCO2 SDCBP SDCCAG8 SEC14L3 SECISBP2 SECTM1 SEPTIN11 SEPTIN3 SERINC1 SERPINB7 SERPINB9 SERTAD1 SERTAD2 SESN2 SGCB SGTB SH3BP2 SH3BP4 SH3PXD2A SH3PXD2B SH3YL1 SHANK3 SHC1 SLBP SLC12A6
SLC16A3 SLC16A5 SLC17A9 SLC20A2 SLC25A12 SLC25A21 SLC25A22 SLC25A3 SLC29A4 SLC35F2 SLC38A2 SLC39A13 SLC39A14 SLC3A2 SLC4A11 SLC4A7 SLC6A4 SLC71A2 SLC75A1 SLC7A11 SLC7A5 SLC9B2 SLFN13 SLFN5 SMAD3
SMARCA1 SMARCAD1 SMARCD3 SMIM44 SNAP47 SNAPC3 SNRNP25 SNX14 SNX5 SNX9 SOAT1 SOD2 SOX12 SOX4 SP140L SPAG9 SPECC1 SPECC1L SPG7 SPHK1 SPIDR SPIRE1 SPOP SPTY2D1 SRCIN1
SRP72 SRXN1 ST13 ST3GAL5 STIM1 STK25 STK39 STMN1 STMN3 STOM STX5 STXBP1 SUSD3 SWAP70 SYNJ2 SYNPO SYTL2 TAB2 TACC1 TAF3 TAOK1 TBC1D1 TBC1D14 TBC1D24 TBCD
TCAF1 TCF20 TCF25 TCP1 TCP11L1 TESK1 TEX10 TFPI TGFB1 THAP4 TIMP1 TIMP2 TJP1 TKFC TLN1 TMC5 TMEM123 TMEM132A TMEM181 TMEM184C TMEM200A TMEM209 TMEM33 TMEM98 TMX3
TNFAIP2 TNFAIP3 TNFRSF10B TNFRSF12A TNKS TNNT1 TNPO3 TNRC6B TNS1 TOLLIP TOMM20 TOR1AIP2 TP53I13 TPD52L2 TPPP TPT1 TRAP1 TRIB3 TRIM14 TRIM25 TRIM44 TRIM47 TRIP6 TRMT11 TRNP1
TSC1 TSG101 TSPAN33 TSPAN4 TSPYL1 TTC17 TTC39B TTL TTLL12 TUBA1A TUBB2A TULP4 TWF2 UBA6 UBAP1 UBASH3B UBE2H UBE2I UBE2L6 UBE2R2 UBQLN1 UBXN1 UBXN2B UGCG UGGT1
UHRF2 UNC13B USP11 USP46 USP47 USP9Y UTY VAT1 WASF1 WDR19 WDR26 WDR43 WDR6 WDR81 WFDC2 WFS1 WWP1 XRN2 YWHAE YWHAQ ZCCHC7 ZDHHC2 ZFTA ZKSCAN2 ZNF121
ZNF165 ZNF239 ZNF292 ZNF33B ZNF496 ZNF512 ZNF544 ZNF581 ZNF91 ZYX
